Organism: Homo sapiens
Source: CytoSig, expression response to cytokine treatment

Most responsive genes, best first:
Up: IL13RA1, CARHSP1, TSTA3, SERPINB1, ARNTL2, ACTN1, ZNF426, SCG5, SOWAHC, C3orf52, ZNF589, TBC1D2, SMTN, LYN, RHOB, IFIT3, MCFD2, GATB, MRPS12, CASP4, ZFP36L2, XKR8, UPP1, JUNB, PTPN12, EIF4EBP1, PRNP, TIMM17B, POLR2L, NDUFA4, KLF6, ROBO3, RPGR, ZNF132, UGCG, BCL2L1, CLPX, PFKFB3, MYL12A, FOSL1, PROCR, FEZ2, R3HDM4, PIN4, NDUFB8, KRT18, TNIP2, MED7, PPP2R5C, ZFP36, TPM4, FUS, MYD88, FLNB, NIT1, MPHOSPH6, ZNF282, RPL39L, CETN2, MSRB1, GTPBP2, MED27, SLC35D2, TRAPPC2, ZNF362, C1orf54, MBD3, SNRNP25, PPIF, SPAG7, CDC25B, TAF12, WDYHV1, SS18L2, ULBP2, RBL1, ZNF24, DUSP22, MRPL24, ERCC1, ZNF200, TRIM32, TMX4, TFAM, GINS2, POLH, BTG2, CDC42, GLRX, TPM3, UQCR10, MPV17, KCTD5, RAD54L, LGALS1, WWTR1, CBY1, EDN1, DHDDS, RGL2, CITED2, ATP6V1G1, JMJD6, STOML1, PPP2R3C, TP53I3, BLVRA, HBEGF, DRG2, PRDX1, ARHGDIB, SPHK1, DHRS7, NFKB1, GDAP1, USB1, PHB, RPL26L1, SPAG5, ADAM19, TRAF4, APOO, TUBG2, IDH2, LPCAT3, SNAPC1, AP2S1, RPL31, AAMP, HEATR3, PMVK, SLC16A5, GNB2, CKS2, CSTF2, CHMP1B, RHOG, PFDN2, DEF8, DICER1, ZYX, WASF2, UBE2S, SH3BGRL3, IKBKB, RAB23, SSBP1, RIPK1, ZNF202, ARL4D, PNPLA6, ACP1, PLEC, PIGV, CSRP1, TBCB, SNRPF, CCS, TNC, ZNF839, TRAPPC3, EIF3H, AGA, TNFRSF12A, SUSD6, LRP5, CD59, SRRT, SEC61G, GOLM1, ACYP1, ARF3, COX6A1, STYXL1, ARL4A, PSMB6, NDUFAF1, TRIB3, RFNG, IRF7, FLOT2, TSSC4, TUBB4B, MRTO4, ACTB, GADD45GIP1, IER5, NOC2L, ADCY7, ASB6, ETHE1, GPN2, PTGS2, RPL11, FAM89B, TINF2, SUCLG1, PLP2, TNFAIP1, COX7B, UCHL3, NUDT1, ISOC2, GRPEL1, ANAPC15, C19orf53, ACTR1B, UBE2D2, TMED1, HSD17B10, RNASET2, MRPL11, PDP1, HIGD2A, RBX1, TUBB6, PTTG1, SAP18, SLC25A24, GFER, TIMM8B, ZNF407, MLXIP, STOML2, RSL24D1, NIP7, BLVRB, RNF19B, TPD52L2, IL1RAP, RNF167, COA4, NPM3, MAGOHB, NACA, CAPNS1, PLAT, HMGA1, KDELR3, PNMA1, BCL7B, TUBB2A, TAGLN2, GTF2H5, TAF1A, TXNL4A, RPP30, ELP5, SNRPG, ARPC5, IER3, AKR1B1, TPST2, NDUFA9
Down: BLMH, LRP12, CDKN1C, AAMDC, ZNF518A, VPS37C, RORA, PSAT1, GOLGA4, FAM13B, WSB1, CSNK2A2, MYCBP2, TMEM38B, FBXO21, EVC, SCPEP1, FIG4, AHNAK, SWAP70, GPD1L, DDB2, ZNF85, ARMCX3, MOSPD2, GINS1, MAGEH1, JADE1, PCSK5, DST, LIPT1, GMNN, MINPP1, ANKMY2, HERC2, EHD1, LRPPRC, PSME4, KANSL1L, FDX1, UPF3B, CORO1B, CCNG1, B9D1, PIK3R1, CLK4, VPS13B, CKB, METTL17, ARGLU1, AIDA, SLC39A8, WASF1, IRS2, CLDND1, DNAJB4, NR3C1, DOCK4, SMC2, PHIP, RAP2C, PTPN13, DLEU1, TRIM24, ENC1, BTAF1, CERS6, GOLGA1, EEA1, PRPF39, GABBR1, GAS2L1, MBD5, YEATS4, PKD2, OSGEPL1, RAB11FIP1, KDM3A, TFB1M, CDK5RAP3, BAZ2B, ICE2, AGK, PRMT3, LRRFIP2, RAD51AP1, THOC2, SORT1, SMC5, HMGN3, FOXO3, SREK1, BPTF, CPT2, AHNAK2, TFDP2, MAML1, PIGK, GOLGB1, ZNF532, ABCB7, VEZF1, MAP2K4, GON4L, EHD3, TIPRL, LUC7L3, EPM2AIP1, CEP350, NAA40, STAM2, ABCB6, MAP3K2, MTR, ZNF141, FAM98A, ARMCX4, CREBZF, FAM234B, SS18L1, PUF60, WDR6, MXRA7, ANXA4, ZFC3H1, NR1D2, LIG4, MTMR4, HNRNPH1, P4HTM, SRSF11, SLC19A2, IDH1, NUFIP1, ZC3H13, GSPT2, NECAB3, AKAP9, AKAP11, TMEM184C, RBM39, MAGED2, TRAK2, YY1, ALCAM, GCC2, ATP2A1, INTS7, ANKRA2, HELZ, ZNHIT6, CYBRD1, TTC13, WASF3, NAV2, ULK1, PCF11, IGF2R, UHRF1BP1L, MGA, EDC3, SAFB2, TIA1, CEP162, CRY1, ZCCHC14, DMXL2, ICE1, VEGFA, TAF5, AASS, INTS6, GATAD1, SMC3, LRCH3, MAP2K2, RBM41, FKTN, TCERG1, MIA3, DNASE2, MED28, LLPH, KLHL12, CDC73, PPP1R12A, BRD3, TBPL1, ZEB2, TARDBP, NDRG4, MAF, PSMA3, ZNF93, SASH1, L1CAM, DMTF1, RBM5, PTEN, ATRAID, CHD3, KLHL24, POGZ, PUS3, EXO5, BTBD1, UVRAG, NEMP1, FAM13A, KLHL9, DIP2A, RFX3, LPGAT1, DYRK2, CENPC, CUL2, ANKRD11, WWP1, NISCH, NAA16, AGAP1, DCLRE1B, TRIT1, CCNA2, LPIN1, DTX4, KANK1, DUSP10, ZNF222, COL10A1, AKAP10, AVPI1, SHOC2, EDC4, GSE1, AGL, TTC37, HACD2, RIPK2, MMD, SCYL3, ETAA1, PPCS, ZNF302, MCOLN1, MICAL3

Cytokine: IL22